CPC009 PC3 6H-BRD-K45435259-10.0
Homo sapiens, Enrichr library LINCS L1000 Chem Pert

Set type: genes differentially expressed after treatment with a drug or compound
Resource: https://clue.io/

Up-regulated or higher (9):
FSD1, DEFB1, PIN1P1, DNM1L, KLF9, IGHMBP2, DNMT1, ATP2C1, SRCAP
